Organism: Homo sapiens
Source: CM4AI KOLF21J CRISPRi Gene Perturbation Atlas, Harmonizome

Up-regulated genes (212):
PROZ ABCA10 TMEM238L GABRA6 PRPF40A P2RX3 LKAAEAR1 EFCAB3 OLFM4 CYP4F22 DOT1L SPDYE2B TLR1 NSFL1C ARPC5 UPP2 FBXW5 NPPC FNDC1 CD84 FOXK2 ASIC4 TBPL2 TSSK4 BCKDK
IL1RN ABCC12 SH3PXD2B TMEM213 C4orf17 LOC124903317 CCR3 SH3BP1 GH1 CCDC197 EXOC1L COMMD10 KCNK7 TUBB SCN10A DENND10 VASP CSTA SLC38A3 SPAG8 DLX2 IRAG2 AGPAT2 SDCBP NUPR1
SETD2 PBXIP1 KLF13 APEH TNFRSF9 SPMIP9 NT5C1A EPCIP KRTAP5-9 CLEC6A OAT SECISBP2L LHX2 DRD3 FAM167A HGD NTMT2 RPRM LYRM2 DCAF12L2 TMEM86A C8orf74 IFT38 LSM3 KRTAP5-2
TECTB PNPLA1 AGTR1 PGBD2 PIRT ERVFRD-1 MYO1G OR52N5 RGS21 GJA3 CEP131 SLC11A1 RFC2 GPR37L1 PSMD13 LOC124901449 HTRA4 MRFAP1L1 STOML3 PCDHGB1 LRRN4CL IFNE UROC1 CABLES1 PSAPL1
HAO2 SLC25A40 INSRR GIPC3 CNTF LAIR1 CYBB PTPN20 SPMIP7 IGSF22 C8orf82 TRIM68 NFYB C1GALT1C1L GCAT UBXN4 TAS2R50 ARL3 RGSL1 OCEL1 PTCH2 TRNP1 ONECUT3 ASB4 CLEC4A
GRAP MYPN EVI2A GCSAM RLN1 SLC5A9 SPRR2A GBA1 TRPV3 MLN KMT2B PAG1 NIT1 DCAKD PCDHGB4 MGAM2 BMP3 FGF10 NXPE2 CAPRIN2 ZNF556 PRKCD GIP SPDYE9 KIF4B
CX3CL1 NPFFR1 SLC4A1 FPR1 FAM221B NME1 PGM1 MPO CHRND WRNIP1 ART1 CRLF1 ANKRD53 SLC26A4 TMPRSS6 NCR3 SEC14L3 GCKR PPBP PLEKHH1 SLC12A3 OR52N2 LOC102724877 CRISPLD1 MDC1
SOST DRC7 PRR29 PAK4 EIF4A2 TRAF1 DMP1 ACTA1 FABP2 LONRF3 IFITM10 FOSB ANKRD30B SSX2IP CLN5 CARD9 SMCO3 OR5A2 CLCNKA TMEM179 RAB6D PSMD2 CALHM3 ISL2 B3GNT8
COX8C CAPNS1 PHOX2A GEMIN8 FAM228A ZNF611 ZNF98 HLA-DMB NHLH1 KCNA6 TSLIG2 TLK2

Silenced gene: MED13L
